Organism: Homo sapiens
Source: Enrichr library LINCS L1000 Chem Pert
Set type: genes differentially expressed after treatment with a drug or compound
Resource: https://clue.io/

Up-regulated or higher (64):
- ABI2 (abl interactor 2)
- ADRA2B (adrenoceptor alpha 2B)
- ALDH18A1 (aldehyde dehydrogenase 18 family member A1)
- ANK1 (ankyrin 1)
- ANXA2P1 (annexin A2 pseudogene 1)
- ANXA2P2 (annexin A2 pseudogene 2)
- APEH (acylaminoacyl-peptide hydrolase)
- ARHGAP11A (Rho GTPase activating protein 11A)
- ARHGAP19 (Rho GTPase activating protein 19)
- ARHGAP22 (Rho GTPase activating protein 22)
- ARHGAP26 (Rho GTPase activating protein 26)
- ARID4B (AT-rich interaction domain 4B)
- ARPC2 (actin related protein 2/3 complex subunit 2)
- ATF7IP (activating transcription factor 7 interacting protein)
- ATP5PF (ATP synthase peripheral stalk subunit F6)
- BEX4 (brain expressed X-linked 4)
- CCNC (cyclin C)
- CHML (CHM like Rab escort protein)
- CHP2 (calcineurin like EF-hand protein 2)
- COCH (cochlin)
- COL4A3 (collagen type IV alpha 3 chain)
- COPS8 (COP9 signalosome subunit 8)
- DDX31 (DEAD-box helicase 31)
- EDA (ectodysplasin A)
- EIF3M (eukaryotic translation initiation factor 3 subunit M)
- ENPP1 (ectonucleotide pyrophosphatase/phosphodiesterase 1)
- ENTREP3 (endosomal transmembrane epsin interactor 3)
- GALR2 (galanin receptor 2)
- GCLC (glutamate-cysteine ligase catalytic subunit)
- GINS3 (GINS complex subunit 3)
- GRIK1 (glutamate ionotropic receptor kainate type subunit 1)
- GRIN1 (glutamate ionotropic receptor NMDA type subunit 1)
- GYG2 (glycogenin 2)
- HCG4B (HLA complex group 4B)
- HNRNPA3 (heterogeneous nuclear ribonucleoprotein A3)
- HNRNPH2 (heterogeneous nuclear ribonucleoprotein H2)
- HSPH1 (heat shock protein family H (Hsp110) member 1)
- IGF1R (insulin like growth factor 1 receptor)
- IGFBP1 (insulin like growth factor binding protein 1)
- IL27RA (interleukin 27 receptor subunit alpha)
- INTS9 (integrator complex subunit 9)
- KAZALD1 (Kazal type serine peptidase inhibitor domain 1)
- KIAA0509
- KRT12 (keratin 12)
- MAP2K2 (mitogen-activated protein kinase kinase 2)
- MIIP (migration and invasion inhibitory protein)
- MTMR7 (myotubularin related protein 7)
- NCR3 (natural cytotoxicity triggering receptor 3)
- NEU2 (neuraminidase 2)
- NRG1 (neuregulin 1)
- PATJ (PATJ crumbs cell polarity complex component)
- PLSCR2 (phospholipid scramblase 2)
- POU3F2 (POU class 3 homeobox 2)
- PRKCI (protein kinase C iota)
- RENBP (renin binding protein)
- RETREG2 (reticulophagy regulator family member 2)
- SLC29A1 (solute carrier family 29 member 1 (Augustine blood group))
- SNHG20 (small nucleolar RNA host gene 20)
- TALDO1 (transaldolase 1)
- TANC2 (tetratricopeptide repeat, ankyrin repeat and coiled-coil containing 2)
- TAOK2 (TAO kinase 2)
- ULK2 (unc-51 like autophagy activating kinase 2)
- WASHC3 (WASH complex subunit 3)
- XK (X-linked Kx blood group antigen, Kell and VPS13A binding protein)

Down-regulated or lower (27):
- ABCB9 (ATP binding cassette subfamily B member 9)
- ACO2 (aconitase 2)
- ADCK2 (aarF domain containing kinase 2)
- ADM (adrenomedullin)
- ALDH3B1 (aldehyde dehydrogenase 3 family member B1)
- ATP5PO (ATP synthase peripheral stalk subunit OSCP)
- CBLB (Cbl proto-oncogene B)
- CCDC33 (coiled-coil domain containing 33)
- CCDC40 (coiled-coil domain 40 molecular ruler complex subunit)
- CCL18 (C-C motif chemokine ligand 18)
- CEP83 (centrosomal protein 83)
- DCP1A (decapping mRNA 1A)
- DPM2 (dolichyl-phosphate mannosyltransferase subunit 2, regulatory)
- EPRS1 (glutamyl-prolyl-tRNA synthetase 1)
- EPS8 (EGFR pathway substrate 8, signaling adaptor)
- FAM149A (family with sequence similarity 149 member A)
- GATA3 (GATA binding protein 3)
- H3C11 (H3 clustered histone 11)
- IL12A (interleukin 12A)
- ITSN1 (intersectin 1)
- LINC00574 (long independently transcribed non-coding RNA 574)
- MVB12B (multivesicular body subunit 12B)
- NPBWR2 (neuropeptides B and W receptor 2)
- PARP2 (poly(ADP-ribose) polymerase 2)
- PMP22 (peripheral myelin protein 22)
- RAE1 (ribonucleic acid export 1)
- UBE2J1 (ubiquitin conjugating enzyme E2 J1)

Gene list: CPC005 A549 6H-dihydro-7-desacetyldeoxygedunin-10.0
